Set: Chlorendic-Acid
Species: Homo sapiens
Database: Enrichr library LINCS L1000 Chem Pert Consensus Sigs
Set type: genes differentially expressed after treatment with a drug or compound
Resource: https://maayanlab.cloud/sigcom-lincs/#/Download

Up-regulated or higher (241):
ADH5 ALDH2 ALDH5A1 ALOX15B APLP2 APOD AQP3 AQP9 AR ARHGAP17 ARHGEF9 ASPH ATP10B ATXN1 BASP1 BEX4 BID BMPR1A BRCA1 CALML3 CALML4 CAMK2N1 CANT1 CASP10 CBX5
CCL18 CCND2 CCNF CCR7 CD36 CD37 CD4 CD52 CD99 CDC20 CDC42EP3 CDH6 CDKN1B CDS1 CDSN CEACAM5 CEACAM6 CELSR2 CEP57 CES1 CFP CHL1 CHMP4A CHN2 CIAO3
CKAP4 CLCA1 CLDN3 COL15A1 COL5A2 COL6A2 CPE CRIP1 CRYBG1 CST3 CSTA CTDSPL CXCL2 DDX3Y DHCR7 DSC1 DSE DSG1 EIF1AY EIF5A EPHB2 F13A1 FADS1 FADS2 FCGBP
FCGRT FEZ1 FLG FNDC3A FOXN3 FRY G0S2 GGH GJA1 GM2A GOLT1B GPC3 GRK2 GYPC HACD1 HAL HEBP2 HERC6 HERPUD1 HLA-DMA HLA-DQA1 HMGCS1 HS2ST1 HSD17B11 IFI27
IFI44 IFI44L IFI6 IFIT1 IFIT2 IFIT3 IFITM1 IFNGR1 IGFBP5 IL1R1 INTS6 IRF8 IRS1 IRS2 ISG15 ITGAE JADE2 KCTD12 KDM5D KPNA6 KRT1 KRT10 KRT2 KRT5 LAMC2
LAMP3 LCP1 LGALS3 LGR4 LMNB1 LSM5 LY6E LYPD3 MAD2L1 MAGEA3 MAGED1 MANSC1 MAP4K4 MAPK13 MARCKS MCTS1 MDK MID1IP1 MSLN MSMO1 MSRB1 MSRB2 MX1 MX2 MYB
MYH10 NCF2 NDUFB1 NFIB NINJ2 NME4 NMI NPTX1 NRGN NRN1 NT5E NUDT9 OAS1 OAS2 OAS3 OASL OXA1L PDIA3 PFDN5 PHF20 PKD2 PLA2G2A PLBD1 PLEKHF2 PLGRKT
PPIG PPP3CA PRKAR2B PRKCB PRR15L PSMD10 PTP4A3 RAB25 RARRES1 RELN RERE RRS1 RTN3 RWDD1 S100A14 S100A7 S100A9 SAMHD1 SCGB1D2 SERPINB2 SH3BGRL SLC27A2 SLC2A10 SLC2A3 SLC38A2
SLC44A4 SNX11 SPAG16 SPRR2B ST18 ST6GALNAC2 STK10 SVIL TACSTD2 TAGLN TBX3 TCEAL1 TCEAL9 TENT5A TFF3 TFPI2 TGFBI TM7SF2 TMEM45A TMEM87A TMSB15A TNFAIP3 TNFAIP8 TNFSF13 TPBG
TPSAB1 TRPM4 TSNAX TSPAN4 TSPAN8 TYMP UBQLN2 UGT2B17 USP18 USP9Y VAT1 VWA5A WNT5B ZBED1 ZFPM2 ZNF589

Down-regulated or lower (245):
CYTIP, HSPA12A, CXCL13, PEX11A, MYBPC1, HSPB8, NQO1, TGFBR2, CYCS, OSBPL3, PTGIS, NOSIP, ADA, APMAP, VPREB1, SLC3A1, ACSL1, RAB9A, GFRA1, POLR2I, MTUS1, CUL1, KDM3A, PCNA, PLAAT4,
CCL4, CD8B, EIF1AX, TIAM1, YBX3, GPI, SUSD5, PDGFD, TPD52L1, PROCR, PNMA2, ARG2, DDX39A, PLPP2, CYFIP2, VCAM1, SUPV3L1, NRIP3, GBP2, ADIRF, BAG3, MGP, DPP4, ANGPTL4, NDRG1,
SERPINI1, GOLGA8H, RHOC, CRYAB, PLEKHM1, CHRNA1, SOX11, PDK4, ATP6V0E2, PHLDA1, AK1, APBB2, BBOX1, MYOF, ITGA6, SACS, MYH3, ADRB2, CYP1B1, BMP6, DIPK1A, GKN1, TARP, LPAR2, ENPP2,
CX3CR1, EPHA3, RTN1, TBL1X, PLK2, RHEB, GOLGA8A, MMP7, VDAC1, RUNX3, DEPP1, DNAJC12, PCMTD2, HMOX1, PLAAT1, EGF, MLF1, SCAF4, CYTH4, CASP7, GZMA, ATG3, ELF5, IGFBP2, RAP2B,
SLC39A14, SCD5, TBCB, CHN1, MBP, CNOT7, ABAT, IGFBP1, KRT13, ADORA2B, TF, PLPP1, MME, STK39, HMG20B, ITGB1BP1, KCNJ16, CRABP2, ENPEP, LTF, OPHN1, SLC6A8, HOXC6, CHST2, FSD1,
TNS3, BHMT2, TRPS1, ADGRF5, CTBP2, PSCA, LIMCH1, RNF103, OFD1, ARHGEF10, PFKFB3, PLIN2, CHI3L2, FLT1, IL32, LMAN1, IGLL1, CHI3L1, SDC2, EFNA1, PGF, TGFB2, ADAMTS5, PFKM, PNKP,
WASF1, DLK1, GABRE, CRK, WDTC1, RAB40B, ACAA2, SAMD4A, ACAA1, GSTA1, NOTCH1, KLRK1, NOX4, EFEMP1, GRAMD2B, ALDOB, HSD17B2, CLEC3B, UCHL1, GC, CSRP2, STC2, PDE8B, CCDC86, EEF1A2,
NDRG4, BHMT, SLCO4A1, AOX1, ANXA10, SELE, ROPN1B, RGCC, EYA2, NPTX2, BTBD3, GZMK, NKG7, VAMP1, LOXL2, NBEA, CNDP2, DCX, THBS4, STOM, RGS5, NCAM1, FRZB, OLFML2A, CTSW,
C1QB, OSMR, GRIA2, NTRK2, PLK1, PAM, AOPEP, RETREG1, P3H2, PFN2, SLC2A5, DNM1L, VAMP8, SLC38A1, RAB29, IL7R, CP, MED13, AMZ2, ADGRE5, MECOM, ASAP2, TCF7L2, PFKP, NHERF1,
TFF2, GPM6B, ALB, TOX, CD38, PRF1, FIS1, ITGB7, GPD1L, MT1E, SOD2, SLC4A4, SCUBE2, ABCC5, CPT1A, SULF1, CHMP6, RAP2A, MT2A, RNF128
